Organism: Homo sapiens
Source: Enrichr library LINCS L1000 Chem Pert
Set type: genes differentially expressed after treatment with a drug or compound
Resource: https://clue.io/

Up-regulated or higher (72):
CEP104 ASPN CCKBR STK38 KCNF1 NRG1 SULT1E1 RBKS CDH3 ARHGEF10 SNX11 CS CD320 MACF1 CYP39A1 ZNF10 NFIB SPATA6 IER3 PCBD1 RAD50 ITGA10 ARMH3 SPICE1 ZNHIT3
CDK18 ASMTL PTPN21 CAST ABCA1 AHCYL2 EPHX2 ITPKA CCND2 ABAT UBR7 CTNNAL1 KPNB1 DUSP7 ATP1B1 CDC42 KNG1 TM9SF1 P2RY13 PSG3 YME1L1 SNTB2 RPAIN DPF2 MAU2
PAGR1 MLEC RETSAT SIGLEC8 FSD1 CYP1A2 DYNLT3 ZNF787 RNF167 TFEB TCTA CBLL1 DTL PCSK2 GFUS CBX8 SEC61A2 ITGB1BP1 MOG ADCYAP1 ZNRF4 POU3F2

Down-regulated or lower (53):
- ABCC6 (ATP binding cassette subfamily C member 6)
- ACTG1 (actin gamma 1)
- ADRB2 (adrenoceptor beta 2)
- ADSS2 (adenylosuccinate synthase 2)
- AKR1C1 (aldo-keto reductase family 1 member C1)
- AP1S1 (adaptor related protein complex 1 subunit sigma 1)
- AP1S2 (adaptor related protein complex 1 subunit sigma 2)
- APC2 (APC regulator of Wnt signaling pathway 2)
- ARHGAP35 (Rho GTPase activating protein 35)
- ASPH (aspartate beta-hydroxylase)
- ATP5MJ (ATP synthase membrane subunit j)
- ATP8A1 (ATPase phospholipid transporting 8A1)
- ATRX (ATRX chromatin remodeler)
- BCAT2 (branched chain amino acid transaminase 2)
- BEX4 (brain expressed X-linked 4)
- BRCA2 (BRCA2 DNA repair associated)
- C10orf95 (chromosome 10 open reading frame 95)
- CDC14B (cell division cycle 14B)
- CLCN7 (Cl-/H+ antiporter 7)
- CLDN7 (claudin 7)
- COL8A1 (collagen type VIII alpha 1 chain)
- CRIM1 (cysteine rich transmembrane BMP regulator 1)
- CSPG4 (chondroitin sulfate proteoglycan 4)
- CYSLTR2 (cysteinyl leukotriene receptor 2)
- DHRS2 (dehydrogenase/reductase 2)
- DICER1 (dicer 1, ribonuclease III)
- DPYD (dihydropyrimidine dehydrogenase)
- DYRK1B (dual specificity tyrosine phosphorylation regulated kinase 1B)
- EHD1 (EH domain containing 1)
- FNDC4 (fibronectin type III domain containing 4)
- GOLGB1 (golgin B1)
- GULP1 (GULP PTB domain containing engulfment adaptor 1)
- HCG4B (HLA complex group 4B)
- HHEX (hematopoietically expressed homeobox)
- HMOX1 (heme oxygenase 1)
- IGFBP1 (insulin like growth factor binding protein 1)
- IGFBP2 (insulin like growth factor binding protein 2)
- NFIB (nuclear factor I B)
- NOP14-AS1 (NOP14 antisense RNA 1)
- NOTCH2 (notch receptor 2)
- NPAS2 (neuronal PAS domain protein 2)
- NRIP1 (nuclear receptor interacting protein 1)
- NTRK2 (neurotrophic receptor tyrosine kinase 2)
- PDIA6 (protein disulfide isomerase family A member 6)
- RASA1 (RAS p21 protein activator 1)
- RETREG2 (reticulophagy regulator family member 2)
- REX1BD (required for excision 1-B domain containing)
- SGCB (sarcoglycan beta)
- SLC27A3 (solute carrier family 27 member 3)
- TMEM230 (transmembrane protein 230)
- ZNF821 (zinc finger protein 821)
- ZNF83 (zinc finger protein 83)
- ZNF862 (zinc finger protein 862)

Set: CPC001 HA1E 24H-norketamine hydrochloride-10.0
